Gene list: PKMYT1
Species: Homo sapiens
Database: Harmonizome dataset LINCS L1000 CMAP CRISPR Knockout Consensus Signatures
Description: protein kinase, membrane associated tyrosine/threonine 1. This gene encodes a member of the serine/threonine protein kinase family. The encoded protein is a membrane-associated kinase that negatively regulates the G2/M transition of the cell cycle by phosphorylating and inactivating cyclin-dependent kinase 1. The activity of the encoded protein is regulated by polo-like kinase 1. Alternatively spliced transcript variants encoding multiple isoforms have been observed for this gene. [provided by RefSeq, May 2012] (NCBI Entrez Gene Database, 9088)
Link: https://ncbi.nlm.nih.gov/gene/9088
Set type: gene perturbation
Association: gene-gene associations by differential expression of gene A following perturbation of gene B
Measurement: gene expression by L1000 assay

Increased expression (250):
IFI44L, RPS4Y1, IFI6, MX1, RNASE1, GARS1, OAS2, H1-0, IRS2, ISG15, RRAGD, IFIT1, SPRY1, AZGP1, TIMM9, SLC16A1, IFI44, MFAP5, HERC6, BRD4, PCDH9, OAS1, IFIH1, ANKRD10, EGR3,
PEG10, TSPYL5, KLF9, SPEN, EIF1AY, CADM1, GNAS, GNA11, LRIG1, ZNF281, SOX11, TWIST1, CD200, HPGD, IFI27, AP1S2, SELENOP, PDE4DIP, AKAP12, RSAD2, NUPR1, KDM5D, HERC5, CCN3, CNN3,
HSPA2, CXCL8, VSIG4, ELOVL5, EIF5B, MEN1, NPY, APOD, PEG3, EGR1, BST2, MBNL2, SST, ASPH, EIF5A, FKBP1B, GULP1, TUBB2A, CYBRD1, SERPINB2, OAS3, KLF6, CFB, GOLM1, GOLGA8A,
IQGAP2, NCAM1, LIF, IFIT3, VGLL4, EMP1, TFPI2, CCL8, GATM, INPP4B, IFI35, XAF1, FOXO1, F13A1, EFNB2, CP, MCOLN1, ZNF91, GLS, MYBPC1, SPTBN1, CELF2, PDLIM4, IRF9, SNAI2,
LRRFIP1, GPM6B, ZBTB16, C14orf132, DNAJA3, OXA1L, RNPS1, RAMP1, CD36, S100B, NT5E, MEOX2, CD163, ANKRD11, PLK2, TCF4, EIF1B, GADD45A, FAM30A, CXCL5, SPON1, SLC39A14, CLEC2B, HSPA1A, GPC4,
TAC1, CREB3L2, INHBB, HNMT, TGFBR3, KLF7, SLC1A3, JUNB, REC8, GSDME, CTNNAL1, SPATS2L, PDP1, LRP12, ITGAM, ALDH1A2, GPATCH8, FGB, TSPO, CCL4, FKBP11, CYP1B1, ISG20, CSNK1A1, OXTR,
SDC3, BTG3, IL13RA2, TYR, PDZD2, WASL, RIGI, CLASP1, MT3, ANK2, HSPB1, HMGCS1, PLP1, MSX1, TREM2, SLC7A1, SPTAN1, EREG, CIDEC, KCNB1, TNC, TUBB2B, LYPD1, NIBAN1, STX4,
OASL, DDX3Y, MS4A4A, PPP2R5E, TRIB2, HOXB2, ALDH1A3, CDH2, FGG, LYVE1, UCHL1, RGS20, TCEAL9, GAS7, DRC9, GSTA4, ATF7IP, SRPX, FAM117A, PDPK1, DDX11, ATP2B4, PARD3, ZFHX4, CD34,
DCBLD2, TXNDC9, CCDC92, NFAT5, TENM3, PIGG, RAB8B, G3BP1, ARPP19, LAMC2, SLC7A8, PTPRZ1, GNG11, PPP1R15A, PGC, RNF144A, MAFB, CLIC5, DUSP2, NFATC1, SYT11, EPHX1, DCT, MX2, FKBP5,
NFIC, ABCA8, ARHGEF3, HOMER1, DRAP1, CALML5, SHFL, GNAI1, UBL3, PDCD6IP, USP18, BAZ2B, CD99, MDM2, ADH1B, GPRC5B, DNAJB9, H2AC25, PMP22, ABCB4, MELK, PLAGL1, ZNF148, AK1, PCDH17

Decreased expression (250):
EPCAM, CXCL9, S100P, PTK2, LYZ, NELL2, SERPINA1, SPINT2, XPO7, CDH1, TFF1, CSTA, MAP7, ZNF185, OLFM4, GPRC5A, ARHGDIB, WFDC1, ADIRF, ALDH5A1, FGFR3, KRT13, TACSTD2, FERMT1, SLC3A1,
ID1, GZMK, JCHAIN, SLC27A2, LGALS13, SDC1, SCNN1A, ELF3, SORL1, SRGN, NKG7, GMDS, CCNB1, SMC1A, BASP1, NDRG1, KCNJ15, ADD3, FBP1, MNAT1, FOXF1, RAB25, KRT19, GZMB, RGS13,
LMNB1, BLNK, CACNA2D2, RAD23B, LGALS2, CCL5, PSME1, TMT1A, PITX1, IMPA2, VDAC1, S100A12, CRYBG1, PDZK1, KRT20, CDKN1B, MAL, RAB40B, PSMD10, GUCY2C, CCL19, PTGDS, TRAPPC2, VNN1, SERPINB1,
SLC39A8, NVL, AMIGO2, GNLY, CLIC3, GALNT6, CD9, KRT18, PLS1, NUDT21, RFNG, KRT8, GZMA, CTSC, CEACAM5, GALNT11, DMBT1, TSEN2, SLC25A37, PLK1, SNCA, H2AZ2, CETN2, MSMB, PRF1,
TRIM29, ITM2C, BANK1, KRT15, TMEM243, AKR1C3, GREM1, MGAM, CHEK1, MSLN, PDE4D, DERA, CCR2, MS4A3, LY75, DKFZP586I1420, MANSC1, CSF2RB, PHLDA1, SLC2A4RG, PRPF4, TENT5C, CHST15, MAP3K5, CDCA3,
HPRT1, RAD51AP1, LGALS3, VAMP8, SLC6A8, PCCB, PDZD8, WNT5A, BCAS1, CNN2, CCNE2, MYBL1, C9orf40, CLC, AHSP, SLC14A1, OIP5, NQO2, AQP3, SUSD4, TOR4A, COPS7A, EHD3, DYNLT3, CEP43,
TKTL1, LPCAT1, TM9SF3, XIC, SEPHS1, ENOPH1, AP1M2, PSPH, ASB9, DCXR, GPX2, SGK1, PLPBP, BHMT, LLGL2, IL7R, FANCE, CCNB2, MYOF, PTK6, TSPAN13, CTSB, RBBP8, SLC1A5, TRAPPC3,
SERPINI1, FABP1, STS, TSPAN1, PCCA, FOXF2, CLNS1A, DENND3, RMND1, MUC2, RFX5, NXPE3, TOB1, PPARG, NHERF1, CTBP2, CD3D, GLCE, JADE3, VPS13C, OBI1, SLC44A4, TIMM17B, PKP4, PDIA3,
TRH, XPNPEP1, C17orf75, BPGM, EEF1A2, KIF23, PTPN13, NMU, IMPACT, RBM34, C7, BRINP3, ERLIN2, HK2, TIGAR, XK, BCAP31, PLA2G12A, COL6A3, NEBL, DMAC2L, CEACAM7, AGTPBP1, TDP1, KIF20A,
RAB11FIP1, PTEN, TFDP1, FAM13A, KIF11, NAT1, CCP110, IGSF6, ACD, KCNJ16, PPBP, OLR1, SELENBP1, SPC25, ATP2C2, NNMT, PTPN3, TSPAN8, HLA-DQB2, BUB3, SMAD6, MILR1, BORA, ERP29, CARD10
